Organism: Homo sapiens
Source: Harmonizome dataset LINCS L1000 CMAP CRISPR Knockout Consensus Signatures
Set type: gene perturbation
Association: gene-gene associations by differential expression of gene A following perturbation of gene B
Measurement: gene expression by L1000 assay

Increased expression (250):
RPS4Y1, NT5E, AGT, HERPUD1, EIF1AY, PDGFA, KDM5D, CTSH, XBP1, GSTT1, RPS6KA2, VEGFA, POU2AF1, GARS1, LGALS3, ASNS, LSM5, JAG1, SHMT2, FEZ1, ASPN, EIF2S3, SH3YL1, PYCR1, PLN,
ST6GALNAC2, WSB1, XPOT, MET, BLNK, MPST, MT1HL1, ATF4, SOX9, TACSTD2, CANX, SUCLG2, PCK2, DDX3Y, RPL14, YBX3, MPZL2, SLC7A1, RGCC, MGP, CBS, FBXW7, MACF1, CRLF1, CDH1,
CHAC1, BMP2, PPIB, SERPINF1, SLC19A2, GSDME, SPATS2L, SLC7A11, OSBPL3, PER2, RAB25, GSAP, CDKN1A, EEF1D, PABPC4, MICAL2, ZBTB35, TTC3, SNHG32, CNTN1, COL14A1, MT1H, RPL36, CD99, TSC22D3,
CCND2, SERPINE2, PDIA4, SORBS3, DDR2, PDE1A, HOPX, PLS3, MT1F, TGFB1I1, IGFBP5, CAPN2, VSNL1, PPIC, ACTA2, GALNT3, IMPDH2, GAPDH, TRIM22, CTDSPL, PTPRE, DAAM1, ITGB4, CPNE1, TPPP3,
CTNNAL1, KLK10, MAOA, APLP2, PRDX2, SPOCK1, ITGA6, CXCR4, EIF4B, PID1, SATB2, THBS2, ELANE, SFTPB, PLA1A, PHGDH, IFITM3, CCNB1IP1, EMP1, SLC7A5, TINAGL1, CCL21, EDEM1, APOB, TIMM9,
CD200, ITGA5, ATP5F1D, MST1, HDLBP, FAXDC2, MT1E, DDX11, ARHGAP29, ARFGAP3, HYOU1, FLNA, APOD, C4BPA, LHFPL6, CREB3L2, GRB7, SRPX, CLIP3, MID1IP1, CRISP3, POLR1D, NIPSNAP2, CAPG, AVL9,
PTPRN2, MT1G, HS3ST2, SLC43A1, TPST2, SLC25A6, G0S2, STT3A, WFDC1, CREB3L1, FST, TSPAN1, A2M, APOC2, GDF15, SUN1, TARS1, EREG, OXA1L, HSPA5, SERPINI1, AHSG, AHCYL1, ZFAND1, PSAT1,
CHN2, AREG, TCFL5, ASPH, EPAS1, TNS1, CXCL13, ACSL5, FXYD6, GRB10, H1-0, LRIG1, PECR, EIF3E, ARG2, HSP90B1, RASA1, SCD, ENTPD1, GTPBP8, BANK1, TMEM63A, APOM, PRNP, TLCD3A,
COLGALT2, LETMD1, S100A6, MFAP5, NPTXR, NOP53, PLXNB1, EPRS1, RSL24D1, FABP3, EIF3F, IKZF1, RNF19B, LAMA3, P4HB, ARHGEF4, NUPR1, CPQ, SEL1L, REG1A, IGFBP6, ASS1, ARFGEF1, SMTN, FILIP1L,
GOLGA8A, TAF1D, HNRNPA1, AARS1, MSN, COL5A2, USP25, NFKBIE, ECM2, SEC31A, NEAT1, SCD5, INSR, CLIC4, SLC6A14, SLC16A6, GALE, NACC2, AHNAK2, ADRB2, ST18, PILRB, CFD, CHRDL1, FGF9

Decreased expression (249):
HSPA1A, XIC, S100A8, MMD, TSPAN13, RPA3, ROBO1, KYNU, PRKAR2B, CA12, MAP7, CXCL5, HSPA2, STK10, GCH1, S100A9, BST2, AKR1C3, UCP2, HPGD, SGCB, LUM, NR0B1, CLGN, PEG10,
PLIN2, TMSB15A, CCL5, PFKFB3, NVL, MCM10, SPP1, LYPD1, DACH1, CSF2RB, FBP1, DNAJC12, CD74, HLA-DRA, BEX3, TWIST1, UCHL1, ADGRE1, CASP7, BCL11B, NAT1, SLC39A8, CXCL1, MLLT3, IL13RA2,
COMMD3, PPBP, SCGB2A2, AUTS2, GBP1, TTK, HOXB7, LEPROTL1, IL15, C1QA, GALNT14, ALDH3B2, TDO2, CX3CR1, HSPB8, TFPI2, SCGB1D2, CLEC2B, CLC, CD8A, CSRP2, SOX11, GZMA, PBX1, COCH,
CASP10, NSL1, CCNE2, NLRP2, TUBB2B, SRGN, GZMB, FADD, MCL1, HILPDA, HSPH1, TMEM14A, NSDHL, IFIT1, RUNX3, EYA1, HLA-DRB1, ITGAM, PI3, MAGEA3, FCN1, POLR3K, PCLAF, PLXNC1, NENF,
EMP2, PBK, SYT1, JUNB, MACIR, CKS2, NEFH, NCAPG, KMO, RNASEH2A, HSPA14, CXCL11, CXCL8, AURKB, SNRPG, CD1E, SLC25A44, TFDP2, CNIH4, BCL2A1, POPDC3, CENPE, CENPU, THAP11, CYB5A,
PRG2, CALML5, MLF1, SELPLG, IL32, IFI44, ADI1, CPT1A, CTSS, GINS2, ATF7IP, ZEB1, FCGR3B, EGLN3, MMP12, ORMDL2, TYROBP, MMP10, SEMA3C, BID, HOXA5, ARF3, SUSD4, SRC, BAMBI,
PLBD1, WT1, PLAT, TUBA1A, BEX4, ATG101, LGALS3BP, LRRN3, ATAD2, SMAD6, TNFSF10, RRM2, DHX29, SHCBP1, UGT8, RTN2, KIF23, TXNDC9, SLC7A7, ADM, PTGES, IL18, APOBEC3A, EFHD1, AKR1B10,
CCNE1, GINS1, CRIPT, IL2RG, FAM171A1, RPP38, PIP4K2A, ADAM10, MEN1, SNX11, MARCKS, POLE2, DAPK1, ZWILCH, TKTL1, TCIRG1, ZW10, CLCA1, PIP, FASTKD5, CHORDC1, BIRC3, RB1, TNFSF13B, NDC80,
FPR1, ASF1B, CSF1R, DCK, HMMR, SEMA4D, SLC25A46, CXCL10, CEP15, HACD3, FBXO11, SLC25A13, CDC123, TNFAIP2, HMOX1, SLC2A6, PLEKHO1, SNRPB, SYNPO, B4GALT5, IL7R, BAG3, MYBL2, UGT2B17, TYMP,
CDK19, CXCL2, HSBP1, MEIS2, IL1R2, COL4A5, SLC26A2, DLGAP5, TOR1A, RAD51, KIF20A, CDKN2C, RNF144A, CXCL6, ATP5F1C, HOXB13, MMP9, HMGN5, DYNLT1, HSPA6, CCR7, PKIA, MAL, PARPBP

Gene set: PGD
phosphogluconate dehydrogenase. 6-phosphogluconate dehydrogenase is the second dehydrogenase in the pentose phosphate shunt. Deficiency of this enzyme is generally asymptomatic, and the inheritance of this disorder is autosomal dominant. Hemolysis results from combined deficiency of 6-phosphogluconate dehydrogenase and 6-phosphogluconolactonase suggesting a synergism of the two enzymopathies. Several transcript variants encoding different isoforms have been found for this gene. [provided by RefSeq, Jan 2015] (NCBI Entrez Gene Database, 5226)
Link: https://ncbi.nlm.nih.gov/gene/5226
